# FZD1

Organism: Homo sapiens
Source: CM4AI KOLF21J CRISPRi Gene Perturbation Atlas, Harmonizome

Up-regulated genes (245):
ZNF831, RASD2, C20orf202, HUWE1, BTG4, ALPK2, ASB12, TTLL4, PLEKHG7, ANGPTL3, GML, C1QTNF9B, INHBC, MAP4K3, TTLL9, CD68, GLIPR1L2, MYH13, PCDHGA11, WNT2, RASSF6, UNC13C, LPAR5, KCNA3, SCIN,
HABP2, SPINK13, TSPAN8, LRRC63, TFEC, ATP1A4, HK2, ABCA4, TMEM273, ELMOD2, FSHR, CLDN23, TIGD3, DMRTC1B, PCDHB15, PTPRN, TSPAN16, F7, CD248, P2RY13, TEX52, FBXW7, PDLIM5, SPATA31H1, SAMD4B,
ALDH8A1, LIMS3, HAPLN2, NPAS4, HSPA1L, CSTL1, SP140L, ZNF160, MUC16, CLCNKB, C18orf63, SLAMF6, ARFGAP1, API5, GBA3, LOC124900192, CHCHD1, SPP2, MAGED4, GUCY2D, RSPH10B2, CLTCL1, SPDYE11, GLYATL1B, TMEM139,
VARS2, TUBAL3, PPDPFL, ADAM12, PLGLB2, FCER1G, HTR2A, CHIC1, SMIM35, ATM, HIC1, PEX39, RIN1, ADGRA3, HTR4, PCDHB4, GPBAR1, CD8A, CLDN9, THEM4, GDNF, SLC6A17, FREY1, ASTL, VCX3A,
LONRF2, MGAM2, H1-1, PHF2, CDHR3, IRX1, SLC35A3, TTC9B, SPTAN1, NIBAN1, POSTN, CSNK2A2IP, CCDC170, CFAP74, ZMYM2, ERICH6B, PCDHA6, KLHL33, TEX11, CYP2E1, MEPE, TENT5D, SLC2A2, PRDM16, ZYX,
MYOM2, TSHZ1, PTPRQ, C2CD4B, MIGA2, DNAJC17, CCNA1, NCOA2, REC114, PADI6, PTPN20, OR10A6, EPCIP, GLB1L, VIPR1, CD34, METTL21C, STOML3, EIF2B4, FAM180A, DGCR6, TPPP2, EIF3CL, DERPC, LOC122526780,
TMPRSS7, ALOX15B, KLHL36, PTPRH, RLN3, CELF3, TTLL13, CASP3, HCRTR1, KASH5, SDSL, RAB7B, SLC2A9, SI, TBXAS1, MAP3K7CL, PTGS2, C6orf58, RRAD, ESYT2, ZNF804A, FOXJ1, SLC22A7, C3orf80, PCDHGB5,
YJU2B, FAM3D, TIE1, GNA12, SIM1, CCDC9B, KLK15, GOLGA7B, NACA2, SAA4, PDSS2, WDR87, BPHL, FGF23, CIMAP1D, CDK2AP2, PPP1R16A, LYNX1, PHB1, TBP, LCN12, CCDC175, DRP2, PNMA8B, GOLGA8M,
PHOSPHO1, CSRP3, CYP4Z1, MIXL1, SPMIP9, ADAD1, CHADL, ZNF2, MORN4, MATCAP2, IL12RB1, HTR1B, IL6, PPP1R14D, SP6, PARP3, ASPG, CDK20, ANKRD13C, ABCA13, SLC2A5, WDFY4, FAM161B, GPR88, MED9,
GDF15, TMEM225B, EFCAB3, CWC25, CGGBP1, P2RX2, POFUT3, NXF2, FBXO47, KCNF1, GOLGA6L4, TTI2, FAM43B, CLMB, DNAJB6, ZNF260, ANKRD61, MUC6, DAP, SLC38A3
